# BRD-K52416366

Organism: Homo sapiens
Source: Harmonizome dataset LINCS L1000 CMAP Chemical Perturbation Consensus Signatures
Set type: small molecule perturbation
Association: gene-small molecule associations by differential expression of gene following small molecule perturbation
Measurement: gene expression by L1000 assay

Increased expression (220):
PSMD9, LSM1, PKIG, NDUFB5, RFC4, POLR2C, MRPS22, PARL, GNA11, C1orf54, RPA3, PTPRCAP, CLDN5, METRN, COX7A2L, ABAT, SLC10A3, PLPBP, TRAPPC3, MILR1, STON1, ARL2BP, POP5, LSM7, POLR2H,
SNX4, STX8, LHPP, NDUFS4, IGSF6, LZTFL1, GOLGA7, FNTA, DIABLO, CUL2, CCNH, ERLIN2, TMT1A, ARL6IP4, BTBD1, TWF2, TBC1D19, LYRM1, LYRM4, MPG, NME7, GPR20, ATRAID, OSGEPL1, KLF5,
FADD, TRIAP1, TMOD1, LRRN3, GTF2E2, NSG2, MRPS15, FAM131A, ZNF639, GABRD, CCDC85B, GRAMD4, ARL3, PIBF1, MT1E, STAB1, ATP5MJ, COMMD8, NUP54, RNLS, ADAM9, HAND1, NAT1, OPRL1, NDN,
SCGN, TBX2, SNRNP25, TBCC, SUB1, GPR37L1, NR1H3, AOAH, HHEX, SNX2, GPN1, CD79B, KIN, MYF6, PKN2, COX11, COX7A2, ASIC4, RNASEH2B, H2BC11, RASGRP2, GMFG, UNC5C, VPS33A, SLC52A1,
WDR70, MAGOH, RAB31, TEAD1, LY6H, PPIH, FAM32A, GPR45, TMEM14A, CARD9, BCCIP, PCDHA2, SMIM8, ABI3BP, RAG2, CA11, SMARCE1, PIGK, UNC13A, MEAF6, MRPL48, RAG1, THYN1, TRIT1, POLR2G,
DNAJC9, EXOSC9, ZNHIT1, SCAND1, TRAPPC4, GMCL1, LIMA1, NDUFAB1, FAM107A, CHRNG, IFT52, GRHPR, FGA, SDHD, FAM204A, BBS9, MEOX1, F2RL3, BUD31, CHCHD3, ZNF768, STUB1, GPKOW, DBR1, PPP4C,
TNNT3, POLB, VPREB1, SLC4A1AP, DCUN1D1, MRPL40, SREK1IP1, EVI2A, PRDM16, NPM3, MYCBP, PPP1R2, NAALADL1, GYPB, HPF1, NFE2L2, SMYD3, MAIP1, ABHD10, PFDN5, HOXC5, RFC5, EIPR1, S100A13, CLEC10A,
PDZD7, DPM1, CMKLR1, MRPL11, HAT1, LEPROTL1, DYNC1LI2, TOP2A, CRACDL, ACTG2, RNF170, CEP104, IFT20, PFDN4, SLC25A11, EIF2B1, JUP, GINS2, TUBA1B, SLC25A24, GATC, HYAL2, CACNA1G, ADK, SCGB2A1,
PTN, SLC8A2, KRT34, NCBP2, HNF4A, ECI1, CHEK2, SEM1, NFU1, TSR3, SPTB, ADCYAP1, SNRPD1, MAGEF1, ACTR6, PFN1, CEACAM21, SUCLG1, ZW10, OR2H1

Decreased expression (234):
SLC7A1, MAP3K9, ZNF208, TYK2, ADAR, KMT2B, IQGAP1, PKD1P1, FHOD3, PIEZO2, HUWE1, BTNL2, GRK4, UBAP2, AARS1, SAP30L-AS1, RUNX3, SETD4, BTBD18, NPIPA1, RANBP2, PYGB, MCM3AP, IL9, TCP1,
PCNX1, GTF2H2B, MTMR3, SON, WNK1, FARP2, TRIP12, UBR4, NOTCH2NLA, ARHGAP32, PABPC3, SIN3B, ZNF83, NTRK3, MDC1, LHX2, HIVEP1, ENTPD6, PRPF8, GSTM1, SMG9, MGAM, GSTM2, SMG7, SCEL,
SEC31A, TGM5, PRKDC, ECPAS, RNPEP, GJC1, BRWD1, GLI3, TARS1, GNE, PRRC2C, TLE3, PLPPR2, AGO2, ZBTB40, DNAJB12, APOL6, AACS, PATJ, ADCY6, PLP1, CEP170B, ZNF7, GPR143, SLC3A2,
HMOX1, BMPR2, CLN3, CDK2, MIEF1, TPR, ACACA, SETD5, TULP4, RBM25, LINC03124, SMARCC1, ARID5B, CCT8, PITPNB, FZD3, NCOR2, RBM6, HBS1L, LARP1, NEDD4L, WIZ, MLANA, NONO, ZNF337,
RBM26, PIAS3, PLEKHS1, MDN1, SMC1A, ZNF215, OTUD4, POLR3E, NT5DC3, HSPH1, SCUBE2, MID2, MED12, FOXJ3, ZBTB3, GOLPH3, C22orf46P, SLC16A10, SLC47A1, PPP1R26, HNRNPH1, CDK5R1, ZBED1, ERN2, ZNF638,
IQCE, LAMB2, NEDD9, FLNB, PMEL, ABCC1, ATF4, MIA3, PCNT, XPO7, TRAPPC14, PROSER1, KIF16B, GPC1, ACTMAP, ZNF204P, DESI1, HSD17B4, SNX27, EBI3, TNFSF11, KPNB1, PRRC2B, ZC3H13, DAPK1,
FAF2, CYP11A1, PPP1R13L, HDLBP, CIZ1, FBXL7, NCK2, VPS39, CARS1, APBB3, IVD, SLC7A7, LRRC8E, HSD17B1, SMARCA2, AEBP1, ZNF160, SMG5, DZANK1, CKAP5, GYG2, PILRB, IARS1, PMEPA1, TUBG2,
SEC16A, ACADVL, ALDH5A1, TRAPPC10, KANK1, RORA, TRIP10, MZF1, ALDH3B2, SND1, KMT2A, PLXNA1, NSMAF, HNRNPU, DYNC1H1, RAPGEF2, BCL9, CLK2, ITPR3, PRDM1, KIF21B, FYCO1, LZTS1, MICAL3, FAM120A,
GABBR1, ZFAND5, CDC42BPA, CCT3, RAB30, FOXJ2, SRPK1, RNF38, MORC2, RXRA, TYRP1, MYO5A, TAPBP, NOTCH2, GAPVD1, CAMSAP1, PIP4K2B, ATRX, ZNF106, CELSR3, BRD1, ELL2, DCLK1, PARP6, CSNK2A1,
MICALL1, SEC14L1P1, CNNM3, SORBS1, CERS2, CS, SULT2B1, PLXNB3, MARF1
